Organism: Homo sapiens
Source: Enrichr library RNAseq Automatic GEO Signatures Human
Set type: genes differentially expressed between conditions of a GEO RNA-seq study

Up-regulated or higher (250):
ABHD17A, AC009065.1, AC011330.5, AC073551.1, AC145212.1, AC241585.1, ACSL6, ADCK5, ADGRA2, ADISSP, ADM2, ADSS1, AGRN, AHDC1, ALDH8A1, ANKRD30BL, ANO10, ARG2, ARHGAP45, ARHGDIA, ARHGEF1, AS3MT, ATP5F1D, B4GAT1, BBC3,
BCAM, BTG2, C11orf68, CACNG8, CAPN1, CAV2, CAVIN1, CBARP, CCDC85B, CCL5, CD6, CD82, CDC42EP1, CDKN1C, CEP170B, CFAP74, CHAC1, CKB, CLDN15, CLDN4, CLIP2, CNN2, COL1A1, COL5A1, COL7A1,
COTL1, COX8A, CRELD2, CRIP2, CSPG4, CTXN1, DBN1, DDIT4, DGCR6, DISC1, DLX2, DRAP1, DUSP1, DVL1, DYDC1, EEF1A2, EEF1B2P3, EHBP1L1, EHD1, ENO3, EPPK1, ETV4, FAM174C, FASN, FBRS,
FEZF2, FHL3, FKBP8, FLNC, FOXP4, FSCN1, FTH1P8, GADD45B, GATA2, GDF15, GIPC1, GJA1, GLIS2, GOLGA6L22, GPC1, GPSM1, GSG1L, H1-4, HCN2, HDAC7, HEXIM2, HINT3, HLA-C, HMX3, HR,
HSCB, HSPA1B, IER2, IER5L, IGF2BP3, IGFN1, IL11, INO80B, IRF2BPL, IRS2, ISG15, ITGA7, JDP2, JUNB, JUND, JUP, KAZALD1, KIF7, KRT17, KRT8, KRT80, KRT8P11, LAMA5, LARP1, LMNA,
LTB4R2, LTBP3, MAP1S, MAP7D1, MARCKSL1, MARK4, METRNL, MIB2, MICALL2, MLLT1, MNMIP1, MPG, MRPS34, MTG1, MVD, MZT2B, NAT14, NCOR2, NHERF2, NOMO3, NPDC1, NPHP1, NR4A1, NRSN1, NUPR1,
OBSL1, OSBP2, PACSIN3, PALM2AKAP2, PC, PCDHGA1, PCOLCE, PCSK5, PDILT, PDLIM7, PHGDH, PHLDA2, PI4KAP1, PIK3R2, PITPNM1, PKD1P1, PLCD3, PLEC, PLXNB2, PLXND1, PPEF2, PPP1R12C, PPP1R15A, PRAG1, PRMT6,
PSMC1P1, RBM14-RBM4, REXO1, RIN3, RND1, RP11-1212A22.1, RP11-134F2.8, RP11-345J4.3, RP11-347C12.3, RP11-641D5.1, RP11-804M7.1, RPL3P4, RPS10, RPSA2, RTL8B, SACK1H, SART1, SCAF1, SCRIB, SEMA3B, SH3TC1, SIAE, SIX5, SLC12A9, SLC13A5,
SLC25A41, SLC25A42, SLC28A2, SLX9P1, SNTG1, SORBS3, SP2, SPACA6, SPEG, SPPL2B, SRM, SRPRA, SSC5D, STK11, STMN3, STUM, STX5, STXBP2, SUN3, TBKBP1, TBXA2R, TEPSIN, TGFB1, THBS1, TMEM158,
TNFSF9, TNK2, TNXB, TPRN, TRABD, TRIB2, TSSC4, TTYH3, TUBA1A, WBP1, WHRN, WNT9B, XYLT2, ZBTB7B, ZCCHC24, ZFHX3, ZFP36L2, ZMAT5, ZNF347, ZNF354B, ZNF598, ZNF703, ZNF787, ZNF865, ZYX

Down-regulated or lower (250):
AC009487.6 ACSL4 AGO1 AK4 AKAP10 AKAP11 ALG9 ANKIB1 ANKRD26 ANKRD52 ANO6 ARL13B ASNSD1 ATAD2 ATG5 ATMIN ATP6V0E1 BAZ1A BBX BICC1 BMP2K BMPR2 BNIP2 BRIP1 BTG3
BTN3A1 BTN3A2 BZW1P2 C2CD2 C5orf22 CABLES1 CACYBPP2 CAMSAP2 CARNMT1 CASP8AP2 CBX3 CD302 CDC37L1 CENPE CENPF CENPQ CEP290 CFL2 CH17-258A22.4 CHD9 CHORDC1 CLOCK CMC1 CMPK1 CNTNAP3
COMMD6 COPS2 COX7A2L CSE1L CSNK1A1 CTD-2192J16.20 DAZAP2 DERA DHX40 DNAJC13 DNAJC25-GNG10 DNTTIP2 DYNC2H1 EEA1 EFCAB14 EIF4G2 ELAPOR2 ELK4 ENOX2 ERLIN1 FAM111B FBXL5 FBXO11 FBXO21 FBXO3
FBXW11 FEM1C FIGNL1 FMNL2 FNDC3A FRK FTH1P2 FYCO1 FZD6 GDA GINM1 GMFB GNB4 GNS GOLM1 GPD2 HEG1 HELLS HIF1A HIGD1A HMMR HSD17B11 ICMT IFIT5 IGSF10
IPO7 JAK1 JPT1 KIF23 KLHL23 KPNA2 KTN1 LAPTM4A LCOR LIMA1 LIMK1 LPL M6PR MAB21L3 MAK16 MAP3K2 MAPK1 MASTL MCM3 MCMBP MFF MFN2 MFSD1 MIPOL1 MOB1A
MOCS2 MORF4L1 MPDZ MSTO2P MT-ATP8 MTF1 MTIF2 MTUS1 MXI1 MYO9A MYOCD MZT1 NCEH1 NCOA3 NDUFAB1 NDUFS5 NETO2 NIN NOL11 NRIP1 NUS1 OBI1 OCRL OFD1 OPA1
OPHN1 PAIP1 PANK3 PBK PDE3A PDE3B PDGFRL PFKP PGM5P2 PHIP PKN2 PLA2G4A PLEKHA3 PLEKHA8P1 PON2 PPP6C PRKACB PRPF4 PRR4 PSMA3 PSMD14 PTGFRN PYURF RAB12 RAB22A
RAB27B RABEP1 RB1 RBL1 RBL2 RBM27 REEP5 REST REV1 REV3L RNH1 ROCK2 RP11-1070B7.3 RP11-490H24.5 RP11-561B11.2 RP11-611O2.3 RPL36A-HNRNPH2 RRM2 RUFY2 RWDD4 SAMD12 SASS6 SCAMP1 SDHAF2 SERPINE1
SH3GLB1 SINHCAF SLC30A1 SLC39A6 SLC4A7 SLF1 SLITRK4 SMCHD1 SMIM11B SNURF SPDL1 SQSTM1 SRPK1 SSB SSH2 SSX2IP STK38 SULT1B1 TBK1 TBL1X TFB2M TGFBR2 THOC7 TLCD3A TMCO1
TMEM123 TMEM167A TMEM45A TMX3 TNFRSF21 TRIP11 TSG101 TSKU TUBGCP3 TWF1 TXLNA UBE2Q2 UBE3C UGT8 URI1 USP16 UXS1 VDAC1 VPS13A WDR36 YES1 ZC2HC1A ZC3H15 ZFP91 ZFYVE9

Gene set: Mir-Clip Lincrna H19-Mir-106A Iii GSE62678 1
Study: GSE62678
